Gene set: Srrm4 Regulating Microexons Circular GSE159260 1
Species: Homo sapiens
Database: Enrichr library RNAseq Automatic GEO Signatures Human
Study: GSE159260
Set type: genes differentially expressed between conditions of a GEO RNA-seq study

Up-regulated or higher (250):
ABCC12, ABCG4, AC152010.1, AC213203.1, AC243734.1, ADCYAP1, AGBL1, AKAP5, AL078584.1, ANO3, ANXA7, AP000438.4, AP3M2, ATOH7, ATP5MJ, ATPAF1, B3GALT2, BAG4, BCL11A, BEX5, BSCL2, BTBD8, BUB1B-PAK6, C11orf87, C1QL3,
C3orf80, CA7, CACNG3, CALB2, CALHM1, CALM2, CAMK1G, CARMIL2, CARTPT, CBLN2, CCDC28A, CCK, CCKBR, CCN3, CDH12, CDH9, CDS1, CHN1, CHRM2, CHRNA2, CLEC2L, CNGB1, CPLX3, CPNE6, CPNE7,
CPNE9, CRABP1, CREG2, CRYM, CTXN3, CYP26B1, CYP4X1, DMRTC1, DNAJC12, DNAJC5G, DRD1, DRD5, DRGX, DSP, EFNA3, EIF4E1B, ELOVL4, ENTPD3, EPHA7, FABP3, FADS6, FAM81A, FKBP1B, GABRA1, GABRA4,
GABRA5, GAPDHP33, GDA, GJB6, GLP2R, GLRA2, GLRB, GLS2, GNG3, GOT1, GPR150, GPR22, GPR83, GREM2, GUCY1B1, GVINP2, HCN1, HIPK4, HSD3B1, HSD3BP5, HTR1A, HTR1E, HTR2A, HTR2C, HTR3B,
HTR5A, IL1RAPL2, KCNA1, KCNB2, KCNG3, KCNIP4, KCNJ12, KCNK9, KCNS1, KCNS2, KCTD1, KCTD16, KIF12, KIF17, KLK7, KNCN, KRT17, KRT17P1, KRT222, KRTAP5-2, LAMP5, LHX6, LINGO2, LL0XNC01-16G2.1, LRTM2,
LYPD8, MAGEE1, MAL2, MAP7D2, MAS1, MBNL2, MCHR2, MDH1, MEPE, MRAP2, MTUS2, NDUFA1, NDUFA8, NECAB1, NEUROD6, NGB, NKRF, NPBWR1, NPY1R, NPY5R, NSF, NWD2, OLFM3, OPN4, OPRK1,
OSBPL9P4, OXR1, PABPC1L2A, PABPC1L2B, PAK6, PALM2AKAP2, PARM1, PAX7, PCMT1, PCP4L1, PDE1A, PDE1B, PDP1, PKD2L1, PNMA5, PPP4R4, PRKCG, PRPH2, PRRT1, PRSS3, PTER, PTGER3, PTHLH, PTPN3, PVALB,
PWWP3B, RBP4, RCAN2, RFK, RFPL1, RFPL2, RGS4, RGS8, ROS1, RP4-809F18.1, RPSAP69, RSPO2, RTBDN, RTN4RL1, SCARA5, SDR16C5, SERTM1, SH2D5, SH3BGRL2, SIAH3, SLC17A6, SLC22A10, SLC22A24, SLC22A8, SLC22A9,
SLC25A4, SLC26A4, SLC30A3, SLC32A1, SLC60A1, SLC6A7, SLIT3, SLITRK4, SMIM17, SMIM43, SOHLH1, SOWAHB, SST, SSTR3, SSX2IP, STAT4, STYK1, SYNPR, SYT10, TAC1, TAC3, TBR1, TCEAL6, TDRD9, TESPA1,
TGFBR3L, TMEM14A, TMEM183A, TMEM268, TPBGL, TRIM51FP, TRPC5, TUBA4A, TUBA8, UQCRFS1, UQCRH, USP17L22, USP17L24, USP17L25, USP17L26, USP17L6P, VIP, VIPR1, VSTM5, WIF1, WNT10B, XK, ZCCHC12, ZNF204P, ZNF385B

Down-regulated or lower (250):
ABCA1 ABCB4 ABCD1 AC004813.1 AC004951.5 AC004967.7 AC004980.7 AC009060.1 AC010240.2 AC017028.1 AC073063.10 ADAMTSL4 ADCY7 AKAP13 AKNA AMMECR1L ANKMY1 ANTXR1 APCDD1L ARHGEF40 ARPIN ARR3 ATAD5 ATP2A1 ATRIP
BAZ1A BCAN BCL6 BMP1 BRMS1 BTG2 BTN2A3P BTN3A1 C2CD3 C4orf17 C8orf58 CAD CARINH CBX2 CCDC142 CCDC80 CCDC9B CD82 CECR2 CHEK2 CHST11 CHURC1-FNTB CMTM3 CREB3L4 CTPS2
CYP20A1 CYREN DDR1 DDX11 DEPP1 DGCR8 DNAJB5 DNASE1 DOT1L DPYSL3 DTX2P1 DUS3L DVL2 EEF2KMT ELN ENGASE ENTR1 ETS1 EZH2 FADS2 FMNL3 GALNT10 GATAD2A GLIS2 GLYCTK
GMIP GMPPA GNL3L GOLGA2P5 GTF2IP12 GTF2IP20 GTF2IP23 GTF2IRD2B H1-2 H2AC18 H2AC19 H3C10 H4C2 HDAC6 HEMK1 HLA-DPB2 HNRNPAB HNRNPH1 HNRNPH1P1 HS1BP3 IKBKB IL18BP KCTD11 KCTD5 KIF7
KLF3P1 LBX2 LDLRAD3 LEMD2 LMNB1 LOXL3 LPAR2 LPCAT3 LRP5 LRRC74A LTB4R LTB4R2 MAK MAMDC4 MAML1 MAML2 MAP3K1 MAPK7 MAVS MBD6 MC1R MCL1 MCM5 MCM7 METTL22
MICALL1 MIDN MIR9-1HG MSI1 MSI2 MST1 MXD3 MYC NAGK NBPF14 NBPF15 NBPF9 NES NOTCH1 NTN1 NUP188 NUTM2G ORC6 P2RY8 PARD3B PHF19 PHKA2 PHLDA1 PHYKPL PLCB3
PLEKHG2 PLXNA3 POFUT2 POLG2 POLM POLR2J4 PPP1R18 PPT2-EGFL8 PRDX3P1 PROCA1 PRR13P1 PRRX1 PSKH1 PSTPIP1 PTBP1 PTTG1IP PXDC1 PXDN RAD51AP1 RASSF4 RBMS1 RGL2 RND2 RP1-315G1.1 RP1-34B20.21
RP11-114M5.1 RP11-188C12.2 RP11-211G3.2 RP11-242D8.3 RP11-368J22.2 RP11-384K6.6 RP11-613M10.8 RP11-691N7.6 RP11-834C11.7 RP13-39P12.2 RUFY1 RUVBL1 SARM1 SH3GL1P1 SHMT1P1 SHPK SLC12A4 SLC12A9 SLC26A6 SLC37A2 SMAD1 SNX18P4 SNX20 SNX33 SOX11
SOX2 SOX4 SP3 SPDYE10 SPPL2A SPSB1 SRGAP1 STAC3 STAG3L5P STK10 STON1 TANC1 TCF3 TCF7L1 TEN1-CDK3 THBS3 TICRR TIGIT TLE3 TMEM218 TNIP2 TOP3B TP53 TP53I3 TRAF4
TRIM47 TRIOBP TRMU TSPAN11 TSSK6 TTC31 TTLL3 TYK2 UCKL1 UHRF1 UNC13D UNK VANGL2 VASH1 VAV2 VMAC WASH5P WDR6 ZFAND3 ZGPAT ZNF274 ZNF625 ZNF646 ZNF862 ZSWIM4
